# Linagliptin

Organism: Homo sapiens
Source: Enrichr library LINCS L1000 Chem Pert Consensus Sigs
Set type: genes differentially expressed after treatment with a drug or compound
Resource: https://maayanlab.cloud/sigcom-lincs/#/Download

Up-regulated or higher (245):
MID1IP1, S100A2, ALDH6A1, VCL, ADAMTS1, PSCA, IFIT1, SPRR2B, EPHA3, FABP6, HMGCS2, SCGB2A2, IL13RA2, NDC80, SMC1A, RELB, PCYOX1L, PMP22, NDRG1, KRT6A, F12, SMARCC2, CBX1, TGFBR3, FAXDC2,
SPRY1, PHGDH, RRS1, DCLK1, HIC2, SLC2A10, MCM3, CCNB1, FZD10, TACSTD2, TKTL1, PLA2G2A, GNA11, SLC7A1, CCL13, CDC45, SIDT2, NOTCH2, CYCS, SCD, MACF1, MORC2, SUCO, COL6A2, COQ8A,
CSTA, HLA-DPB1, PHLDA2, DCLRE1C, HLA-DQA1, DACH1, CCNF, SNAI2, SLC6A8, ABAT, LSM5, DES, PLPP3, RTN1, MECOM, GOLM1, CTBP2, ALAS2, MRTFB, PDGFRA, RABEP2, A2M, PXN, CCL2, SLC14A1,
FGFR2, FKBP11, RALB, PI4KA, KDELR3, KANK1, BTK, SOBP, GRB14, LUM, CCN3, DHCR24, DAB2, AHNAK2, APLP2, PNMA1, ADARB1, KLHL21, PPARG, MCUR1, CHGB, CKAP4, KCTD12, USP18, NTRK2,
AGTR1, ACAT2, FXYD3, PIP4K2B, SPINK5, NDUFS2, HLA-DPA1, AZGP1, IFI44L, DPT, PPP3CA, TNS1, PHF10, NSDHL, MSLN, GRWD1, PIP, RUFY1, CDC42EP3, WFDC1, METRN, COL15A1, SH3YL1, MAP3K5, SLC27A3,
KRT14, MAGED1, PRR4, AHSP, JAG1, PSRC1, POLG2, ASNS, KRT5, SEC62, FZD5, VEGFA, MAD1L1, KLK3, MAP4K4, MYH11, MAOA, CXADR, CANT1, CCL19, TRIM29, BTN3A3, RASA4, SNTB2, PPOX,
STC1, TCF4, TENT5A, HLA-DRA, SQLE, FLNA, SGK1, TGM2, TM4SF1, CYP2A6, HSPB8, YWHAB, CH25H, TRIB3, CFD, NT5E, ZDHHC11, ZNF185, NFE2, TPSB2, SLC2A1, LSS, IDH1, SMAD1, SORBS1,
PURA, RNF128, JCHAIN, DHCR7, MXI1, SPG11, IFI27, ADAMTS3, SRPX, CCNE1, SERPINI1, RND3, IRAK1, SEMA6A, PRAME, OAS3, PRUNE2, MAP7, ACKR1, TJP2, CD320, PYCR1, LEF1, MAGI2, STK26,
TPSAB1, ENPP2, ARNT2, GPI, TIAM1, NFATC3, CPA3, ANK2, PLAT, TNC, IFI16, RHOBTB3, PDZRN3, AQP3, MSN, NKX3-1, TFF1, GPNMB, NUSAP1, MYO10, AQP1, INPP5A, TMEM158, PARP8, TATDN2,
RGS5, MARCKS, KDM5A, PCCB, CPB1, MPC1, AP1S2, GRIA2, BTN3A2, GRB7, MED1, HAUS7, INSIG1, PCOLCE2, SORBS2, KIF20A, CD93, SLC2A6, PPFIBP2, PRKCA

Down-regulated or lower (245):
IKZF1 PCSK2 RBP1 ALDH1A3 CLIC5 SELENOW CAV2 ITGAV SIK1 PLAC8 EFEMP1 GPX1 LOXL2 ITM2A TPM2 TRAPPC3 SRPX2 SUMO4 SLC16A4 PRR5L ZNF226 TRIM16 FMO3 PPP1R15A STOM
TESC TNFAIP1 COL10A1 LGMN SCD5 OLFM4 THBS1 FNBP1 NLGN4X PCNA FOSB GNAI1 S100A8 LDLRAD4 PECR CGRRF1 OLFML2A PRR15L FOXG1 NCK1 NAMPT DRAM1 CCL20 MYBPC1 EIF3I
MYL12A GRAMD2B PXDN BAX LSM1 SH3GL3 IER5 YWHAE KDM5D RBBP4 DHRS3 CFH EIF1AY SERPINA3 MAST2 PSG5 MGP CXCL5 ID3 MMP11 FGL1 NHERF1 CRLF1 TCTN2 LYN
ANXA1 PTK7 MDFIC TNFAIP3 CLEC11A ADGRG2 EEF1D NUP85 CITED2 GAPDH FBN2 RGCC MT1X OXTR CCN2 LTA4H BST2 AXL TRAPPC6A PDGFD BCAS2 F2R ABHD6 TCIM CILP
DUSP1 OPHN1 UBR5 CAV1 ARF6 ERLIN2 MYL9 HTRA1 RPS4Y1 GALNT2 ZMAT3 SLC17A7 CCNA1 KCNJ2 RBPMS ADAM9 PTP4A1 CP SELENOF TM6SF1 LITAF CRK CDKN1A TF DDOST
LPL MNAT1 MTUS1 CRABP1 TPM4 RARRES1 PARK7 BBOX1 CD300A SUB1 CAB39 TRAM1 HLF BTG3 VAV3 CYP26B1 AKR1C3 BAMBI F3 RBM7 ATP1A1 ISLR KRT7 PLK2 GAS1
ATF3 KDELR1 ADAMDEC1 CD80 JUND AZIN1 TFAP2C UBE2K ARL6IP1 HSPA4L CAPZA2 SLC4A4 NPTX2 SMYD3 ZHX2 FTH1 AHCYL2 FCGBP APBB2 COL11A1 AMIGO2 CD55 DKK1 PER2 LBH
CDC42 SRSF5 TPD52 EFHD1 TMEM230 EIF5A BRF2 OLFM1 HSPA1A GDPD5 ARHGDIB RBM3 PLOD2 AKR1C1 ABCG2 SLC12A2 CST1 CXCL8 CTNND1 THBS2 PTP4A2 DHDDS KLF10 NAT1 IFITM3
EAPP DNAJB4 SRC NLRP2 DNAJB9 CRYAB CALR CD99 NXN CCK SULF1 TPBG IQCB1 ASH2L CYP1B1 RLF SQOR APOC1 ALDH1A1 CDC20 CAPZB FGF1 FXR1 CLDN10 DDX3Y
ZNF586 TSPYL5 JUN GABRP MINDY1 ACKR3 CD53 STAT4 RAB11FIP1 CALCA BTBD1 PLPBP DMAC2L ATP1B2 PADI2 MMP7 SKP1 SERPINB9 AKR1C2 RPS8
